Organism: Homo sapiens
Source: Enrichr library Proteomics Drug Atlas 2023
Set type: proteins whose abundance changes after treatment with a compound
Resource: https://www.nature.com/articles/s41587-022-01539-0

Up-regulated or higher (148):
- MAP1LC3B2 (microtubule associated protein 1 light chain 3 beta 2)
- PPP1R15A (protein phosphatase 1 regulatory subunit 15A)
- NR4A1 (nuclear receptor subfamily 4 group A member 1)
- FGFBP1 (fibroblast growth factor binding protein 1)
- TAX1BP1 (Tax1 binding protein 1)
- GRN (granulin precursor)
- INPP5J (inositol polyphosphate-5-phosphatase J)
- KCNN4 (potassium calcium-activated channel subfamily N member 4)
- F2RL1 (F2R like trypsin receptor 1)
- NCOA4 (nuclear receptor coactivator 4)
- TNFRSF1A (TNF receptor superfamily member 1A)
- HGFAC (HGF activator)
- RNF145 (ring finger protein 145)
- MYRF (myelin regulatory factor)
- B4GALT5 (beta-1,4-galactosyltransferase 5)
- BMPR1A (bone morphogenetic protein receptor type 1A)
- APOB (apolipoprotein B)
- HLA-C (major histocompatibility complex, class I, C)
- SPINT1 (serine peptidase inhibitor, Kunitz type 1)
- RNF19A (ring finger protein 19A, RBR E3 ubiquitin protein ligase)
- HMGCS1 (3-hydroxy-3-methylglutaryl-CoA synthase 1)
- TNFRSF10B (TNF receptor superfamily member 10b)
- FGFR4 (fibroblast growth factor receptor 4)
- MSMO1 (methylsterol monooxygenase 1)
- CLDND1 (claudin domain containing 1)
- APP (amyloid beta precursor protein)
- MFAP3L (microfibril associated protein 3 like)
- PLAU (plasminogen activator, urokinase)
- HS6ST2 (heparan sulfate 6-O-sulfotransferase 2)
- PLAUR (plasminogen activator, urokinase receptor)
- CDCP1 (CUB domain containing protein 1)
- TNFRSF21 (TNF receptor superfamily member 21)
- ITM2C (integral membrane protein 2C)
- OSMR (oncostatin M receptor)
- FAT1 (FAT atypical cadherin 1)
- SLC71A2 (solute carrier family 71 member 2)
- SCD (stearoyl-CoA desaturase)
- RNF149 (ring finger protein 149)
- MFGE8 (milk fat globule EGF and factor V/VIII domain containing)
- SDCBP (syndecan binding protein)
- SLC20A1 (solute carrier family 20 member 1)
- HAS3 (hyaluronan synthase 3)
- RNF13 (ring finger protein 13)
- ITM2B (integral membrane protein 2B)
- PSAP (prosaposin)
- IL10RB (interleukin 10 receptor subunit beta)
- GJC1 (gap junction protein gamma 1)
- IFNGR1 (interferon gamma receptor 1)
- ZFP36L1 (ZFP36 like 1 zinc finger CCCH-type)
- MFAP3 (microfibril associated protein 3)
- SLC6A17 (solute carrier family 6 member 17)
- HRH1 (histamine receptor H1)
- GINM1 (glycosylated integral membrane protein 1)
- BDP1 (BDP1 general transcription factor IIIB subunit)
- PLEKHB2 (pleckstrin homology domain containing B2)
- TMEM51 (transmembrane protein 51)
- AREG (amphiregulin)
- DES (desmin)
- NDFIP2 (Nedd4 family interacting protein 2)
- LAPTM4A (lysosomal protein transmembrane 4 alpha)
- FOSB (FosB proto-oncogene, AP-1 transcription factor subunit)
- SLC43A2 (solute carrier family 43 member 2)
- CD55 (CD55 molecule (Cromer blood group))
- IDI1 (isopentenyl-diphosphate delta isomerase 1)
- SERPINE1 (serpin family E member 1)
- IGSF8 (immunoglobulin superfamily member 8)
- NR4A2 (nuclear receptor subfamily 4 group A member 2)
- RNF130 (ring finger protein 130)
- SQSTM1 (sequestosome 1)
- TNFRSF10D (TNF receptor superfamily member 10d)
- DHRS2 (dehydrogenase/reductase 2)
- PTPRF (protein tyrosine phosphatase receptor type F)
- DGCR2 (DiGeorge syndrome critical region gene 2)
- TYRO3 (TYRO3 protein tyrosine kinase)
- TSPAN3 (tetraspanin 3)
- COL11A1 (collagen type XI alpha 1 chain)
- APOE (apolipoprotein E)
- TACSTD2 (tumor associated calcium signal transducer 2)
- UGCG (UDP-glucose ceramide glucosyltransferase)
- H1-0 (H1.0 linker histone)
- TMEM200A (transmembrane protein 200A)
- SLC16A6 (solute carrier family 16 member 6)
- CTSB (cathepsin B)
- NDFIP1 (Nedd4 family interacting protein 1)
- HLA-A (major histocompatibility complex, class I, A)
- PRNP (prion protein (Kanno blood group))
- LRIG3 (leucine rich repeats and immunoglobulin like domains 3)
- RYK (receptor like tyrosine kinase)
- ADGRG1 (adhesion G protein-coupled receptor G1)
- NBR1 (NBR1 autophagy cargo receptor)
- SERPINB8 (serpin family B member 8)
- JAK3 (Janus kinase 3)
- DDR1 (discoidin domain receptor tyrosine kinase 1)
- PTPRD (protein tyrosine phosphatase receptor type D)
- FGFR1 (fibroblast growth factor receptor 1)
- LRP10 (LDL receptor related protein 10)
- CTSV (cathepsin V)
- SERINC3 (serine incorporator 3)
- ANO1 (anoctamin 1)
- SPRY4 (sprouty RTK signaling antagonist 4)
- MPZL2 (myelin protein zero like 2)
- TSPAN5 (tetraspanin 5)
- NRP1 (neuropilin 1)
- CRIM1 (cysteine rich transmembrane BMP regulator 1)
- UNC5B (unc-5 netrin receptor B)
- FAM20C (FAM20C golgi associated secretory pathway kinase)
- FDFT1 (farnesyl-diphosphate farnesyltransferase 1)
- SLC38A2 (solute carrier family 38 member 2)
- TMEM59 (transmembrane protein 59)
- ACSS2 (acyl-CoA synthetase short chain family member 2)
- ACVR1B (activin A receptor type 1B)
- LTBR (lymphotoxin beta receptor)
- TGFBR1 (transforming growth factor beta receptor 1)
- HMGCR (3-hydroxy-3-methylglutaryl-CoA reductase)
- DNAH5 (dynein axonemal heavy chain 5)
- NDRG1 (N-myc downstream regulated 1)
- TMEM248 (transmembrane protein 248)
- SGMS2 (sphingomyelin synthase 2)
- TNFSF9 (TNF superfamily member 9)
- NT5E (5'-nucleotidase ecto)
- TNKS2 (tankyrase 2)
- CALCOCO2 (calcium binding and coiled-coil domain 2)
- LDLR (low density lipoprotein receptor)
- SQLE (squalene epoxidase)
- EREG (epiregulin)
- SDC4 (syndecan 4)
- LAMC2 (laminin subunit gamma 2)
- SPINT2 (serine peptidase inhibitor, Kunitz type 2)
- UPP1 (uridine phosphorylase 1)
- GDF15 (growth differentiation factor 15)
- GJB3 (gap junction protein beta 3)
- PCDH1 (protocadherin 1)
- BMPR1B (bone morphogenetic protein receptor type 1B)
- CD81 (CD81 molecule)
- APLP2 (amyloid beta precursor like protein 2)
- CD63 (CD63 molecule)
- PCSK9 (proprotein convertase subtilisin/kexin type 9)
- TNFRSF12A (TNF receptor superfamily member 12A)
- JAG1 (jagged canonical Notch ligand 1)
- TTYH2 (tweety family member 2)
- CTSL (cathepsin L)
- TMEM185B (transmembrane protein 185B)
- SERINC1 (serine incorporator 1)
- PIP (prolactin induced protein)
- IL6ST (interleukin 6 cytokine family signal transducer)
- LPIN1 (lipin 1)
- RHOB (ras homolog family member B)
- PTPRS (protein tyrosine phosphatase receptor type S)

Down-regulated or lower (142):
CDK6, PRUNE2, CDCA7, CDC20, EPN3, ZNF57, NEIL3, GRTP1, IPMK, RAD54B, PJA2, PPAT, FPGS, SLBP, NFE2L3, RECQL4, DNMT1, PCLAF, CEP152, HLTF, TCEANC2, RAB11FIP5, ADI1, TCF12, RILPL2,
MMACHC, PLEKHG1, RARG, KIF18B, SPC24, RNF216, WWC3, ELP3, CPVL, KIF22, RRM2, EXO1, SOX4, RCOR2, SPRTN, TOX2, ATP6V1F, TNS3, MKLN1, SACK1D, CSNK1G2, RAP1GAP, DEPDC1B, NOVA2, DENND5B,
HPSE, FBXO33, LSM5, TPM2, SEMA6B, DIRAS1, MYPOP, UROS, IER5L, JPT1, PRDM4, ATAD2, E2F2, TBC1D32, COA4, TP73, MCPH1, TCF3, SET, COBLL1, SMARCD3, ZNF28, KIF18A, CISD3, PPFIBP1,
BLM, COMMD8, ID1, SELENOW, MUTYH, CREBZF, ODC1, SYTL3, ITFG2, GATA2, TRIM4, USP22, GAMT, BTBD2, SYN2, INPP4B, EIF2AK1, ERVK3-1, CADPS, TYMS, SKP2, TK1, DEPDC1, POLD1, TTLL4,
PHLDB2, WDR76, ARHGEF39, CIAO3, GGA2, POLE, PDSS1, ACBD6, GSTM4, CC2D2A, PPME1, DNA2, PRIM2, RHOBTB3, RFLNB, OGG1, TMEM131L, DHFR, CILP2, FMNL2, C7, ATF7IP, ZSWIM6, FDX1, DEPDC7,
ZMYND19, RAB11FIP1, CDC7, NAV1, ZSCAN5A, ZNF320, CCDC85B, VDR, NAPEPLD, PPP2R3A, TPD52L1, NTHL1, GREB1, CDC25B, BRIP1, ZNF623, RNF8

Gene list: Berzosertib
